Set: CPC014 MCF7 24H-BRD-K83972459-10.0
Species: Homo sapiens
Database: Enrichr library LINCS L1000 Chem Pert
Set type: genes differentially expressed after treatment with a drug or compound
Resource: https://clue.io/

Up-regulated or higher (94):
AASS, ABI2, ACTB, ADA, ADAMTS7, ALOX5AP, ANGEL2, AOX1, APOC1, ARPP19, ATP2B1, ATP2C1, BAX, BCL7C, BHMT2, C1orf116, C2CD2L, CAPG, CAPN10, CCDC144A, CCND2, CDC25B, CFH, CLASP2, CLCN7,
CNOT6, CNPPD1, CNPY3, CYP1A2, CYP3A7, DCAF11, DKFZP434A062, DKK3, DNAJC16, DSN1, DST, DTNA, DTX2, DYRK2, DYSF, EI24, ELP4, ENDOU, ERC2-IT1, ETV2, FBXO24, FEZ2, FRS2, GHR, GOSR1,
GZMH, H2BC8, HAUS5, HAVCR1, IGF1R, IL16, INKA2, KAT8, KAZALD1, KCNA3, KCNJ12, LOC440434, MELK, MYCBP, NOP14-AS1, NPTN, ODR4, PDHX, PKP3, PLEKHH3, PLPBP, PNP, PPP1R17, PPP2R5D, PPP6R1,
RAD50, SMC1A, SPAG7, SYNGR3, SYNRG, SZRD1, TAF1A, TALDO1, TANC2, TBC1D1, TCP11L1, TLCD3A, TLE6, TRIM13, ULK2, ZWILCH, ZWINT, ZXDB, ZXDC

Down-regulated or lower (68):
- TOP2A (DNA topoisomerase II alpha)
- ACTR5 (actin related protein 5)
- GABRR2 (gamma-aminobutyric acid type A receptor subunit rho2)
- DDR1 (discoidin domain receptor tyrosine kinase 1)
- DEGS1 (delta 4-desaturase, sphingolipid 1)
- ALOX12 (arachidonate 12-lipoxygenase, 12S type)
- JMJD6 (jumonji domain containing 6, arginine demethylase and lysine hydroxylase)
- EHMT1 (euchromatic histone lysine methyltransferase 1)
- DHRS2 (dehydrogenase/reductase 2)
- DDOST (dolichyl-diphosphooligosaccharide--protein glycosyltransferase non-catalytic subunit)
- ELF5 (E74 like ETS transcription factor 5)
- AASDHPPT (aminoadipate-semialdehyde dehydrogenase-phosphopantetheinyl transferase)
- MNAT1 (MNAT1 component of CDK activating kinase)
- COPB2 (coat protein complex I subunit beta 2)
- GPR161 (G protein-coupled receptor 161)
- BABAM2 (BRISC and BRCA1 A complex member 2)
- CD7 (CD7 molecule)
- ST3GAL5 (ST3 beta-galactoside alpha-2,3-sialyltransferase 5)
- HCG4 (HLA complex group 4)
- CCDC81 (coiled-coil domain containing 81)
- ATP6V1D (ATPase H+ transporting V1 subunit D)
- HLA-DMA (major histocompatibility complex, class II, DM alpha)
- IGFBP3 (insulin like growth factor binding protein 3)
- RRN3 (RNA polymerase I transcription factor RRN3)
- AMBRA1 (autophagy and beclin 1 regulator 1)
- CLINT1 (clathrin interactor 1)
- DNAJC4 (DnaJ heat shock protein family (Hsp40) member C4)
- ARHGAP15 (Rho GTPase activating protein 15)
- LAGE3 (L antigen family member 3)
- ADAM5 (ADAM metallopeptidase domain 5 (pseudogene))
- DYNLL1 (dynein light chain LC8-type 1)
- SHLD2 (shieldin complex subunit 2)
- CISD1 (CDGSH iron sulfur domain 1)
- GUCY1A2 (guanylate cyclase 1 soluble subunit alpha 2)
- NR2F6 (nuclear receptor subfamily 2 group F member 6)
- ATP6V0E1 (ATPase H+ transporting V0 subunit e1)
- GNPDA1 (glucosamine-6-phosphate deaminase 1)
- GRAMD1C (GRAM domain containing 1C)
- ADCY1 (adenylate cyclase 1)
- ZNF10 (zinc finger protein 10)
- ARL1 (ARF like GTPase 1)
- ACRV1 (acrosomal vesicle protein 1)
- RPS6 (ribosomal protein S6)
- MTCL1 (microtubule crosslinking factor 1)
- ALMS1 (ALMS1 centrosome and basal body associated protein)
- EFCAB14 (EF-hand calcium binding domain 14)
- ASGR1 (asialoglycoprotein receptor 1)
- CCL5 (C-C motif chemokine ligand 5)
- PLA2G4A (phospholipase A2 group IVA)
- TRAPPC6A (trafficking protein particle complex subunit 6A)
- ASTN1 (astrotactin 1)
- ATP2A3 (ATPase sarcoplasmic/endoplasmic reticulum Ca2+ transporting 3)
- ANKRD2 (ankyrin repeat domain 2)
- MYL9 (myosin light chain 9)
- ARRB2 (arrestin beta 2)
- FKBP4 (FKBP prolyl isomerase 4)
- GMIP (GEM interacting protein)
- STAT5B (signal transducer and activator of transcription 5B)
- ARIH2 (ariadne RBR E3 ubiquitin protein ligase 2)
- EIF4EBP1 (eukaryotic translation initiation factor 4E binding protein 1)
- ZDHHC6 (zDHHC palmitoyltransferase 6)
- RFX5 (regulatory factor X5)
- ASGR2 (asialoglycoprotein receptor 2)
- CEP135 (centrosomal protein 135)
- BAHD1 (bromo adjacent homology domain containing 1)
- CHD3 (chromodomain helicase DNA binding protein 3)
- CYP1A1 (cytochrome P450 family 1 subfamily A member 1)
- FLJ11292
